Organism: Homo sapiens
Source: Enrichr library LINCS L1000 Chem Pert
Set type: genes differentially expressed after treatment with a drug or compound
Resource: https://clue.io/

Up-regulated or higher (56):
ACTN2, ALDOB, AMACR, APEH, ASB4, AURKA, BBLN, BSPRY, C1orf56, C5, C6orf62, CCDC144A, CCL25, CD84, CFAP410, CHST5, CNTN1, CORO1A, CRTAP, CTRB2, DICER1, DTL, EML3, ENSA, EPN2,
ERGIC3, FRS3, H2AC11, HAX1, HERC6, HNRNPH2, HSP90B1, HSPH1, IGHM, INTS9, LOC100499177, MAPKAPK5-AS1, MELK, MNAT1, NPM1, NR0B1, NR0B2, NREP, PAX8, PCLAF, PHGDH, PLS1, POLD4, POLG2, PTK2B,
RITA1, RPA2, SPATA6, TMEM258, TPM1, ZNF586

Down-regulated or lower (35):
- ADM (adrenomedullin)
- AP1S1 (adaptor related protein complex 1 subunit sigma 1)
- AP1S2 (adaptor related protein complex 1 subunit sigma 2)
- CD163 (CD163 molecule)
- CLEC7A (C-type lectin domain containing 7A)
- BRCA2 (BRCA2 DNA repair associated)
- PLXNA1 (plexin A1)
- CALU (calumenin)
- CCDC33 (coiled-coil domain containing 33)
- ECPAS (Ecm29 proteasome adaptor and scaffold)
- AMDHD2 (amidohydrolase domain containing 2)
- ESRRA (estrogen related receptor alpha)
- EIF5A (eukaryotic translation initiation factor 5A)
- ATP2B1 (ATPase plasma membrane Ca2+ transporting 1)
- KIAA0319L (KIAA0319 like)
- NPAS2 (neuronal PAS domain protein 2)
- TDRD3 (tudor domain containing 3)
- DYRK2 (dual specificity tyrosine phosphorylation regulated kinase 2)
- POP4 (POP4 ribonuclease P/MRP subunit)
- COPS7B (COP9 signalosome subunit 7B)
- BTD (biotinidase)
- HOXB8 (homeobox B8)
- CTAGE11P (CTAGE family member 11, pseudogene)
- CARMIL1 (capping protein regulator and myosin 1 linker 1)
- CHRNG (cholinergic receptor nicotinic gamma subunit)
- ALPL (alkaline phosphatase, biomineralization associated)
- APPBP2 (amyloid beta precursor protein binding protein 2)
- RAB3GAP2 (RAB3 GTPase activating non-catalytic protein subunit 2)
- ALDH4A1 (aldehyde dehydrogenase 4 family member A1)
- FEZ2 (fasciculation and elongation protein zeta 2)
- ADAMTS7 (ADAM metallopeptidase with thrombospondin type 1 motif 7)
- ASMT (acetylserotonin O-methyltransferase)
- DCP1A (decapping mRNA 1A)
- CCDC40 (coiled-coil domain 40 molecular ruler complex subunit)
- ADARB1 (adenosine deaminase RNA specific B1)

Set: CPC020 A375 6H-geldanamycin-10.0
